Silenced gene: NUP210
Species: Homo sapiens
Database: CM4AI KOLF21J CRISPRi Gene Perturbation Atlas, Harmonizome

Up-regulated genes (299):
ABCA4, ABTB1, ACAN, ADGRD1, ADRB2, AGAP6, AGBL4, AJAP1, AKAP14, ANKRD33, ANKRD37, ANTXR2, AP1S2, AQP3, ARGFX, ARHGAP40, ARL16, ARL9, ART1, ASAH2, ATP10B, ATP1A1, BAG5, BBS5, BCO1,
BIRC6, BLVRA, BMP2, BNC2, BOLL, BRINP2, BTD, C10orf67, C17orf113, C19orf67, C1GALT1C1, C1orf232, CASQ1, CBX8, CCDC121, CCDC152, CCDC177, CCDC194, CCR9, CD177, CD27, CDK18, CELF3, CEND1, CEP170B,
CES5A, CFAP126, CFAP206, CFAP53, CIMAP1D, CLCNKB, CLDN10, CLPSL1, COL7A1, COLEC12, COQ2, CPA2, CSRP3, CTHRC1, CXCL14, CXCR5, CYB5R3, CYP27B1, CYP2C19, CYP4V2, DCAF12L1, DCST1, DCTN4, DDC, DENND1A,
DMRT3, DNAJC22, DRC7, DRD2, DRP2, DSC3, EFCAB11, EMP1, ENDOU, ENPP7, ENTPD2, FAM240A, FAM25G, FBXO15, FBXO30, FBXO47, FCGR2A, FCSK, FER1L5, FGF9, FIBIN, FPR2, FRMPD2, GATA1, GATA4,
GCM2, GFY, GIP, GLRB, GLUD2, GLYAT, GNA15, GNGT2, GPR150, GPRC6A, H2BK1, HES2, HLA-DQA2, HLX, HMGCS2, HMX2, HNF4A, IFI27, IKZF5, IL18BP, IL18R1, IMPG2, INTU, IRGM, IRX4,
ISLR, ITGAM, ITIH5, IZUMO1R, IZUMO3, KCNJ10, KCNN4, KCTD2, KHDC1, KLHDC2, KRT23, KRT86, LACRT, LAMP5, LFNG, LHX8, LIF, LIPH, LOC124906892, LONRF2, LRRC26, LRRC41, LY6G5C, LYNX1, LYST,
MAGIX, MARCOL, MBNL2, MCHR1, MDFIC, MED17, MEIG1, MEIS1, MEPE, MFGE8, MINDY4, MMP20, MT1G, MT1H, MUC13, MUSTN1, MYH4, MYH7B, MYO16, NEK2, NFATC3, NHLRC3, NIBAN3, NICN1, NIPAL4,
NIT1, NLRP14, NOL3, NOS2, NOTO, NOTUM, NPM2, NPY, NTRK2, NUTM2B, OPLAH, OPRK1, OR2AT4, OR52N2, OR8D4, P2RY13, PABPC1L2A, PABPC4, PABPC4L, PADI3, PAX3, PCDH19, PCDHA10, PCDHB1, PCDHGA9,
PCNA, PCP4, PDE1B, PDPN, PHOX2A, PIGK, PIK3C2G, PITX3, PKHD1, PLA2G2A, PLD5, POMC, POSTN, PPY, PRAP1, PRM1, PRSS22, PSMD1, PTGER3, PTGER4, PTGIR, PWWP2B, QRFP, RAB30, RAB3IL1,
RAD23B, RAPSN, RFX6, RGS16, RIC3, RNASE9, RNF7, RWDD3, S1PR1, SCGB1A1, SCNN1B, SEMA3G, SEMA6D, SENP6, SERPINH1, SEZ6, SGCG, SH2D7, SH3TC2, SHOX, SLC13A5, SLC22A25, SLC26A3, SLC38A2, SLC39A5,
SLC5A8, SLCO1B3, SMIM22, SNAPC4, SOX10, SPHK1, SPHKAP, SPI1, SRMS, STAB1, STAU2, SUV39H2, TBXA2R, TDRD6, TECTA, TEX48, THSD1, THY1, TICAM1, TJP2, TLCD5, TLDC2, TMEM200C, TMEM255A, TMEM276,
TMPRSS13, TOP3B, TPRX1, TRANK1, TRHR, TRIM66, TSHZ1, TSPAN8, TTC21A, TTLL2, TXLNB, UBE2J1, UFSP1, UGP2, VPS25, VXN, WNK3, ZDHHC15, ZEB2, ZNF106, ZNF267, ZNF770, ZNF99, ZNG1C
